Organism: Homo sapiens
Source: Enrichr library LINCS L1000 Chem Pert
Set type: genes differentially expressed after treatment with a drug or compound
Resource: https://clue.io/

Up-regulated or higher (84):
APOA1, NPM1, PRDM1, ITPR1, INHBE, GRM4, PPIA, KEL, SLC29A1, RTN3, FAM131B, KCNF1, BMP15, NALF1, GMFB, IFI44L, AASS, CLOCK, IKBKB, ENSA, NPY, ZWILCH, CLCNKB, AKR1C3, KCNJ5,
HTR2C, HTR3A, MEAK7, ITCH, COPS7B, ATP6V0A1, TBC1D1, NPTN, NEMP1, INPP5B, ISG20L2, HAVCR1, MIA2, CACNA1D, NRP1, ARHGEF10, IGF1R, NRXN2, GOLGA2, ZXDC, KDM4A, PRC1, COL4A3, PCMT1, IPPK,
TBX10, KLHL27, IL16, FERMT2, PLSCR2, HMGA2, TAPBPL, MVB12B, FAM149B1, OPRPN, LIMCH1, ZXDB, ZC3H7B, HACL2, CEP68, NPR2, PKP3, ZWINT, CLU, CXCR5, DTNA, PTPN22, ANK2, DR1, PPFIBP2,
ITFG2, KDM6A, ARHGAP28, RPS16, ITGBL1, ADCK2, PLA2G2E, TERF1, IL22RA1

Down-regulated or lower (74):
AASDHPPT, ACO2, AGK, AMZ2, APOB, APOC4, APOD, AQP1, ARRB2, ASGR2, ASH1L, ASMT, ATP2C1, ATXN7L1, BLCAP, BNC2, BRCA2, BTC, CACYBP, CASKIN2, CASP3, CCDC40, CCHCR1, CDK2, CEBPE,
CEP97, CHD3, CLEC4M, CLSTN1, COL8A1, CORO2B, CORT, DENR, DERA, DIAPH2-AS1, DMP1, DNAJC9, DPYD, DSP, DST, EIF1, ELK4, ERAP1, FAM13A, FBXO11, FKBP4, GNAI2, GP2, HEBP1, HHEX,
HLA-DRA, HLF, HLTF, HNRNPH2, HOXA10, ID2, KAT6A, LAMA3, NTRK2, PLPP1, PSMC6, PVRIG, RAB27A, RBM15B, SKIC2, SQOR, ST3GAL5, STK10, TIMM17B, TOP2A, TP53, ZNF451, ZNF862, ZNF91

Gene list: CPC012 MCF7 24H-np-000732-10.0
